Set: GSE217115 3 V 4 ALECTINIB MOUSE
Species: Mus musculus
Database: Enrichr library RummaGEO DrugPerturbations 2025
Study: GSE217115
Set type: genes differentially expressed after treatment with a drug or compound
Resource: https://rummageo.com/

Up-regulated or higher (122):
Accs, Adamts16, Adamts5, Adamts6, Ahnak2, Anxa6, Aopep, Ap5z1, Apbb1, Arhgef10, Arhgef18, Arvcf, Atl1, Atoh8, Atp6v0d1, Bcas3, Bdnf, Brinp3, Cald1, Ccdc102a, Ccdc183, Ccn4, Cdkl1, Cfap52, Cfap99,
Chfr, Chmp4c, Cpeb3, Creb3, Crppa, Csf1, Csrp1, Cyp1b1, D5Ertd579e, Dbn1, Dchs2, Ephb6, Etfdh, Fads3, Fam237b, Fgd3, Glipr1, Gm2a, Gnai1, Gsn, Hecw1, Ikzf2, Itgb5, Kat2b, Kcne2,
Kidins220, Kif9, Lctl, Ldlrad4, Lrrc75b, Lrrd1, Lurap1l, Magi3, Map2, Marchf2, Marchf3, Mcf2l, Mmp11, Mxd4, Myl9, Myorg, Ncam1, Nipa1, Pappa, Papss2, Parm1, Parp12, Parp3, Pon3, Ptchd4,
Ptgr2, Ptprd, Ptprk, Rapsn, Rigi, Rnd3, Rprm, Rsu1, Sema3d, Sema4f, Sertad4, Sgca, Shisa4, Slc12a7, Slc22a14, Slc28a1, Slc31a2, Slc49a4, Smpd1, Snap47, Spaca7, Syt11, Tapbp, Tax1bp3, Tg,
Tgfb2, Thbs1, Thsd7a, Timp2, Timp3, Tmem106b, Tmem132d, Tmem38a, Tmem44, Tnrc18, Tns3, Trim2, Trp53inp2, Ttc28, Ttll6, Uchl1, Ulk2, Upk1b, Vsig10l, Wdr81, Zhx3, Zkscan5

Down-regulated or lower (92):
- Acan (aggrecan)
- Agpat5 (1-acylglycerol-3-phosphate O-acyltransferase 5)
- Alpi (alkaline phosphatase, intestinal)
- Antxr2 (anthrax toxin receptor 2)
- Areg (amphiregulin)
- Arf6 (ARF GTPase 6)
- Asap2 (ArfGAP with SH3 domain, ankyrin repeat and PH domain 2)
- Bin1 (bridging integrator 1)
- Bpifb4 (BPI fold containing family B, member 4)
- Bzw2 (basic leucine zipper and W2 domains 2)
- Camk2n2 (calcium/calmodulin-dependent protein kinase II inhibitor 2)
- Casp3 (caspase 3)
- Ccdc137 (coiled-coil domain containing 137)
- Cd53 (CD53 antigen)
- Cops3 (COP9 signalosome subunit 3)
- Cryba2 (crystallin, beta A2)
- Cxcr3 (C-X-C motif chemokine receptor 3)
- Dgkd (diacylglycerol kinase, delta)
- Dnaaf2 (dynein, axonemal assembly factor 2)
- Dnajc21 (DnaJ heat shock protein family (Hsp40) member C21)
- Dus2 (dihydrouridine synthase 2)
- Dusp5 (dual specificity phosphatase 5)
- Dusp6 (dual specificity phosphatase 6)
- Eps8 (EGFR pathway substrate 8)
- Etv4 (ets variant 4)
- Etv5 (ets variant 5)
- Fam78b (family with sequence similarity 78, member B)
- Fosl1 (fos-like antigen 1)
- Foxn2 (forkhead box N2)
- Gad2 (glutamic acid decarboxylase 2)
- Galk2 (galactokinase 2)
- Gata5 (GATA binding protein 5)
- Has3 (hyaluronan synthase 3)
- Hmga2 (high mobility group AT-hook 2)
- Il4ra (interleukin 4 receptor, alpha)
- Ism1 (isthmin 1, angiogenesis inhibitor)
- Itgb7 (integrin beta 7)
- Itprid2 (ITPR interacting domain containing 2)
- Kcnk2 (potassium channel, subfamily K, member 2)
- Kcnn4 (potassium intermediate/small conductance calcium-activated channel, subfamily N, member 4)
- Kri1 (KRI1 homolog)
- Krt39 (keratin 39)
- Krt6a (keratin 6A)
- Krtcap2 (keratinocyte associated protein 2)
- Ldlrap1 (low density lipoprotein receptor adaptor protein 1)
- Lratd1 (LRAT domain containing 1)
- Lsm11 (U7 snRNP-specific Sm-like protein LSM11)
- Map3k2 (mitogen-activated protein kinase kinase kinase 2)
- Map3k6 (mitogen-activated protein kinase kinase kinase 6)
- Mcrip2 (MAPK regulated corepressor interacting protein 2)
- Mgat5 (mannoside acetylglucosaminyltransferase 5)
- Mims1 (mitochondrial inner membrane scaffold 1)
- Mri1 (methylthioribose-1-phosphate isomerase 1)
- Mthfd1l (methylenetetrahydrofolate dehydrogenase (NADP+ dependent) 1-like)
- Mtln (mitoregulin)
- Myoz3 (myozenin 3)
- N4bp3 (NEDD4 binding protein 3)
- Nfyb (nuclear transcription factor-Y beta)
- Nptx1 (neuronal pentraxin 1)
- Pacrg (PARK2 co-regulated)
- Parvb (parvin, beta)
- Pdia6 (protein disulfide isomerase associated 6)
- Phlda2 (pleckstrin homology like domain, family A, member 2)
- Pim3 (Pim3, proto-oncogene, serine/threonine kinase)
- Prkg2 (protein kinase, cGMP-dependent, type II)
- Ptpn2 (protein tyrosine phosphatase, non-receptor type 2)
- Ptpn5 (protein tyrosine phosphatase, non-receptor type 5)
- RNF113A
- Rpl13 (ribosomal protein L13)
- Rpl3 (ribosomal protein L3)
- Rpl30 (ribosomal protein L30)
- Rpl8 (ribosomal protein L8)
- Rtkn2 (rhotekin 2)
- Siglec15 (sialic acid binding Ig-like lectin 15)
- Slc14a1 (solute carrier family 14 (urea transporter), member 1)
- Slc19a2 (solute carrier family 19 (thiamine transporter), member 2)
- Slc1a5 (solute carrier family 1 (neutral amino acid transporter), member 5)
- Slc23a2 (solute carrier family 23 (nucleobase transporters), member 2)
- Slc29a2 (solute carrier family 29 (nucleoside transporters), member 2)
- Slc35d1 (solute carrier family 35 (UDP-glucuronic acid/UDP-N-acetylgalactosamine dual transporter), member D1)
- Slc7a11 (solute carrier family 7 (cationic amino acid transporter, y+ system), member 11)
- Lat2 (linker for activation of T cells family, member 2)
- Smim36 (small integral membrane protein 36)
- Socs5 (suppressor of cytokine signaling 5)
- Spout1 (SPOUT domain containing methyltransferase 1)
- Spry2 (sprouty RTK signaling antagonist 2)
- Tfap4 (transcription factor AP4)
- Tmem163 (transmembrane protein 163)
- Ube2q2 (ubiquitin-conjugating enzyme E2Q family member 2)
- Ube2t (ubiquitin-conjugating enzyme E2T)
- Uncx (UNC homeobox)
- Ung (uracil DNA glycosylase)
